Organism: Homo sapiens
Source: Enrichr library LINCS L1000 Chem Pert
Set type: genes differentially expressed after treatment with a drug or compound
Resource: https://clue.io/

Up-regulated or higher (64):
AAGAB, AASS, ABCA5, ACAA2, ACTB, ADAMTS8, AKIRIN2-AS1, AKR1C3, ALMS1, APIP, ARHGAP19, ARHGAP22, ASPN, ATP2B1, BABAM2, CAPN1, CCDC144A, CCR1, CD40, CD80, CD8B, CDH17, CDK10, CLEC4A, COL4A3,
CRBN, CRISP1, DACT1, DAPK1, DPYSL4, EDEM2, ESR1, FGFR4, GART, GNG13, GPER1, IL15, IQGAP1, ITGA8, KCNMA1, LARP1, LMO4, MVB12B, NPAS1, NPRL3, NRSN2, NRTN, PIGF, PKP3, PPP1R14B,
PRR5, RASGRF1, RHPN1-AS1, RPS16, SNHG20, SOS2, SPAG7, STK10, STUM, TAF1D, TGM2, TRIB3, XBP1, XK

Down-regulated or lower (77):
ABCD1, ACRV1, ADAMTS8, ADCY1, ADGRA2, ADGRE3, ADRB2, AMD1, ANXA11, APOC4, ARID5A, ARL1, ARNT, ASGR2, ASH1L, ASIC3, ATP6V1D, ATXN7L1, BCL6, BRCA2, C9, CABIN1, CACNG1, CADM3, CASP3,
CASP7, CCT3, CDC25A, CEACAM7, CENPC, CETN3, CHD9, CHMP6, CIAO3, CIB2, CNOT4, COASY, COBLL1, CTTN, CYP1A1, DDOST, DNAJC4, DPP6, DRD3, EED, ELP6, EML3, FOLH1, GABRG2, GOLPH3L,
GPRC5B, GUCY1A2, HAO2, HAUS6, HFE, HGF, HGFAC, HLA-DRA, ICA1, ILRUN, LINC00652, NRIP1, PAFAH1B3, PRKACA, PSMG1, PTK2, QTMAN, RAB27A, RAB3A, RAI14, RBM15B, RFX5, RPL28, SATB1, TPD52L2,
UBE3B, WDR83OS

Gene set: CPC014 VCAP 24H-hy-50878-10.0
